Organism: Homo sapiens
Source: Harmonizome dataset Sci-Plex Drug Perturbation Signatures
Set type: drug perturbation
Association: gene-drug perturbation associations by differential expression of gene following drug perturbation
Measurement: gene expression by RNA-seq

Increased expression (500):
BCAS3, SND1, ACTN4, GAPDH, ARID1B, UBR4, RPS2, COPA, MAPK14, SETD5, NMU, NUCKS1, TRIP12, PABPC1, SBNO1, SET, PHF14, MARCHF3, RPS6KA3, ZFR, SMCHD1, HSP90AB1, DLGAP3, ZCCHC7, APPBP2,
PPM1E, MAN1A1, CELF1, CNKSR3, HDLBP, MBNL2, CPED1, MRPS25, SON, FAM222B, CDK13, CMC4, NCAM2, EIF2S3, STAT5B, PSMD7, LMAN1, RNGTT, SERBP1, TMED10, EPRS1, GLG1, DHX29, THSD4, CAPZA1,
CTCF, ABCC1, HUWE1, ADD1, ACTG1, GBE1, CDK6, BRIP1, ABCC4, FANCI, BCAP29, CALR, KHSRP, APTX, PRR11, TBCK, SEC24D, TAOK3, RTN4, MUSK, ANO6, ELP6, SMG6, FBXO42, TEAD1,
RICTOR, RPS11, LATS1, MTDH, ZNF846, DNAJC11, DNAJC6, NAA25, KIF2A, PTGES2, BRWD1, G3BP2, GAB2, ASAP1, ATM, SCLT1, RPL4, WASF2, SULF2, HSPD1, TTL, SQSTM1, NCALD, ATP9B, UBA2,
SRRM2, NUCB1, FCHSD2, SERPINB6, GSPT1, DLG5, AARS1, NBAS, EIF3J, ELP4, BAZ1B, CLYBL, KMT2C, NCOA3, MED15, ANKRD11, KRT8, ETFA, RCL1, ZNF106, BCL2L13, SEC31A, EXOC4, RLF, HS2ST1,
CMIP, CLTC, DCAKD, NDUFS1, RPL13A, PDIA4, PRKDC, MYH9, SLC30A9, RPS5, PCSK6, DCAF7, SESN2, IGF2BP1, PITRM1, UBN2, NCAPG2, NUP214, IGF1R, FUBP1, STIM1, PRDX5, HADHA, FTL, MBD5,
UBAP1, NUP88, STRBP, RBM39, SCAF11, MINDY2, TTC17, ALDH1A2, GTPBP4, USP15, CSTPP1, DNPEP, ARHGEF12, PAFAH1B2, TLN1, NUP155, RSRC1, THOC2, VPS53, AK1, MAGI3, CLCN3, NSUN6, PPP4R3A, DCTN2,
CASC3, TSPAN14, GALK2, CHORDC1, SELENOF, OLA1, BMP2K, RAD51B, CMSS1, PDIA5, HSP90B1, H4C8, CC2D1A, PPIB, NUDT3, COX8A, LMNA, SPATS2L, SAE1, AGO2, DMXL1, SIL1, SHCBP1, CNST, HERC2,
LRP8, TMEM267, PAFAH2, DBF4B, RPF2, NR2F2, CCDC91, H2AC6, ANKRD28, POM121, TARBP1, NSUN2, LDLRAD3, SLC3A2, HM13, RPS17, DENND1A, TRIM37, UGGT1, ARHGEF2, HCFC1, EZH2, PPP2R5C, CCT6A, CD47,
ACTR3, SMARCAD1, FBXO11, CEP85L, CDC42SE2, ZNF124, EYA3, PI4KA, TNIK, RAB6A, EIF3A, PRRC2C, OXCT1, ABL2, CCNY, MYH10, PBRM1, KIF5B, LONP1, CALU, RPL27, CSDE1, MDN1, P4HA1, ZFHX3,
TMEM263, EVI5, CPSF6, SPG7, RRBP1, FAF2, WASHC5, AIG1, POLK, VKORC1L1, MIMS1, TANC2, SMAD3, G2E3, KLHDC10, ANK1, ATG4B, RMND1, ATAD2, NMT1, HNRNPR, EGLN3, ABTB2, ZGRF1, PICALM,
CDKAL1, CRY1, CD63, SRPK1, PRMT5, CENPP, YEATS2, SMC1A, TTC19, PNISR, TMBIM6, CEP95, NAPG, ZCCHC10, SEMA3C, RIPK1, NLK, CEP192, LAMP2, RPS16, TYW1, USP36, TUBB, CD46, TM9SF2,
WDR36, HECTD4, GNAS, RAPGEF2, RPS23, DPP9, SLC33A1, MPC2, PSMC3, HDAC2, NUP62, USP32, SIK3, LYRM4, GFRA1, ANAPC5, ZC3H8, RYBP, LETMD1, C2CD3, USP20, EMSY, TMEM117, SPC25, STXBP5,
RNF111, PKM, USP3, PLOD3, WDR4, ATG5, PTPRA, NOL9, FAM178B, MROH1, MECR, KDM2B, PDCD6IP, CLCN4, KIF15, TM9SF4, PLD3, ANKIB1, TCERG1, SNRNP200, CLIP1, SLC38A9, PRKX, UBE3C, GATAD2B,
TPR, SLC25A36, SFTPA2, SLC25A13, SSR3, VAPB, TRA2A, RPS10, ZNRF2, PKNOX1, RARS2, PDCD11, INTS7, FAM117A, DHRS7B, TXNIP, CD2AP, MAP7, TIMM50, NFIB, PIP4K2A, SEC24A, SF3B2, NCAPD3, FOXK2,
DGCR2, KTN1, RTL10, FYTTD1, TCF7L2, AKAP10, ZNF24, DDX18, TEX9, NLRP1, CPPED1, PAXBP1, MAD1L1, GOLGA3, ATRN, COPB1, SH3GL1, YWHAG, EPB41, GCC2, AHI1, INPP5B, RAD21, C4orf36, TUBA1B,
DYM, TBL1XR1, NECTIN2, TRIT1, RFX7, FBXW7, PCNX1, MRPS35, SLC25A15, LRRFIP1, MTR, BUD23, CCAR1, RPS9, SSRP1, TAF15, GAPVD1, NAA15, SCAF4, SNRPA, ZER1, SEC13, RPL19, PTGES3, ANKRD12,
SOX5, SURF4, EIF3G, AFG1L, PTMS, WDR82, CLASP2, LAPTM4B, CNTRL, ACYP2, HMMR, BMP7, RNF43, RBM26, NPM1, MBOAT7, HSDL2, SLC39A6, ARID3A, ZDHHC17, SENP1, RORA, TFPI, MAPK9, RPL10A,
CAVIN1, PIK3C2A, ARB2A, FBL, ZC3H13, SMARCC1, SLC39A14, NKTR, MIER1, ARHGAP35, TAF1, STK38, ZNF197, POLA1, TRIM27, SF3A2, MORC3, UPF1, OGT, SUPT3H, SLC25A2, PSMD1, ZNF346, JAK1, CSNK1G2,
PCGF6, CCNT2, USP45, POGZ, GTF2B, ASXL2, UBE2M, THUMPD2, RAB5A, FUBP3, UVRAG, EHBP1, SLC39A9, HMGCR, ERP29, ZNF490, RSL1D1, ABHD12, RUFY2, FARSA, VRK3, RHOBTB3, PGK1, ADAMTS3, PPP1R8

Decreased expression (500):
ARL15, CDC42BPA, HBG2, MACF1, YES1, GSE1, FHIT, GPC5, FDPS, SUSD1, RABGAP1L, MEF2C, STRN3, PLCL1, PHACTR4, PRKCB, BRAF, SPATS2, TGFB1, TET3, SCARB1, MARK3, ANKRD17, LDLR, TNPO3,
RANBP9, LTBP1, TBC1D5, HSPA5, CEP350, SLC25A21, MYO1D, RPLP0, ST3GAL2, DIAPH1, RAB3GAP2, SMYD3, HSPG2, SGMS1, PPP2R5E, ARHGAP21, RPL30, DYNC1H1, MEIS2, MICU1, CARD11, USP34, P4HB, CUX1, ZMYND8,
RC3H1, RAB7A, ARIH1, BSG, TIMP1, IMMT, TTC28, UBE2D2, IGF2BP3, FASTKD1, TGFBR3, CLASP1, ASPH, PPP1R9B, TPST2, PTP4A2, KDM5A, PPP6R2, IMMP2L, NCOR1, JMJD1C, TENT2, WAC, UBE2H, IMMP1L,
MARCHF6, JARID2, ENPP3, TFCP2, ABCA7, ZNF518A, CSNK2A2, SCD, SLC6A6, WSB1, CHST11, ECPAS, HECTD1, NR3C1, TMEM131, ADGRV1, QSER1, PTPN7, PFKP, TFR2, ZNF292, SCN9A, CD44, YTHDC2, PRKAR2B,
KCNAB2, DTNBP1, BTBD7, SCMH1, ITGAV, SOX6, SEMA4B, NR6A1, ADGRE2, VWDE, GSK3B, ASF1B, ZYG11B, SAMSN1, CREB3L2, FUS, HBG1, PSMA1, MAP4K4, CRPPA, EEF1D, EIF3M, ATP6V0A1, NALF1, DGCR8,
CNTNAP2, LRBA, ITCH, PLOD1, BCL2L1, SCFD2, TMEM181, USP6NL, CENPC, INSIG1, VTA1, FANCC, PRRC2B, RNF38, TFDP2, MRTFA, VCL, ABCA3, RACK1, FBXL20, CFAP161, REV3L, RHOT1, GFPT1, CPSF1,
NIBAN1, MCFD2, KHDRBS1, NPAT, DROSHA, HDAC4, CLIP2, NEB, KAT6A, ZEB2, PPA2, ADAMTS14, UBE2R2, DCP1A, CAPNS1, CORO2A, EIF3H, ARFGEF2, P2RX1, RREB1, H2AZ2, GMPR, CDC42BPB, CMC1, RBL1,
FAM13A, PTH2R, ATXN7L1, SPTBN1, PPP2R5A, CDC27, FKBP15, RASSF3, STAG2, TPM3, CADM2, ELL2, FDFT1, DFFA, ADGRB3, ARHGAP15, SPPL3, TCF12, KDM4B, NCOA4, FAM13B, CCDC57, UBE2L3, TAF2, ATP6V0A2,
TMEM165, CPEB3, CDK12, LUC7L, DCAF10, KRT19, GNGT1, LUZP1, PGPEP1, EFL1, RPS8, AHCYL2, ECI1, RNF115, GEN1, CDIN1, SRPK2, TFRC, BCR, ARHGAP11B, CDCP1, AAK1, PARN, NLN, AGO1,
SLC25A42, FBXO28, TRIM24, TOMM20, BST2, STRIP2, FOXJ3, RPSA, XRCC4, AP1G1, ARFGEF1, CRADD, VPS13B, ZNF326, SYNGAP1, LNPEP, ADGRE5, MTCL2, CDC14A, RPL22, UBXN7, CAP1, HNRNPU, CCSER2, KIF11,
PRAME, MAN1A2, FMNL3, EXOC3L2, MKNK2, AFF4, ZFPM2, ZNF83, STX5, FANCA, COTL1, ZC3H4, ACO2, SPRED2, QPCTL, HNRNPC, COP1, RSRP1, CDC73, STXBP3, TXNRD1, ACBD6, LPCAT3, COX5B, CAMTA1,
ERC1, SYNGR2, RFWD3, ANXA2, ALG13, CCT5, STXBP4, IGFBP5, LRCH1, GTF2IRD1, CSMD1, ARID4B, UBE3A, PFDN1, CIZ1, SLC19A1, CA8, WDR12, POLR3G, DHX9, BZW2, DENND1B, TXK, RERE, GOLGA4,
CTBP2, UBR2, WDR33, KIF13A, KAZN, RRAS2, CNOT10, TAF3, MEPCE, RBM20, ARHGEF11, ATP2A3, TRAPPC9, CLIC2, MACROD1, CSNK1D, PRKAR1B, DENND5A, ABI1, UNKL, CCDC88A, VPS13A, GATAD1, RNASE3, BCCIP,
SRSF11, PDZD8, AGO3, HPCAL1, UBN1, SLMAP, WHRN, PHF20, NAP1L4, ICA1, TYW1B, COMMD10, RANBP10, PNKP, OTUD5, MGST1, LPIN1, CUL2, SENP7, BRD10, ZFX, FNDC3B, GABRG3, SEH1L, UBE3D,
HBA1, DAND5, FKBP8, STARD3, LMAN2L, RPL7, MNAT1, SLC39A11, FKBP5, BLVRB, RNF215, RBM19, GTF2I, GOT2, NDUFS8, VAC14, PSMB7, CNOT4, RHBDD2, CREB1, XPO4, NDC1, GFOD2, CAPN2, ARHGAP17,
SOD2, PAN3, TMEM41B, SEPTIN6, RNF138, EIPR1, ZNF318, SEPTIN9, IGSF1, SUZ12, HOOK2, NEBL, MBNL1, CYFIP1, SH2B3, UBE2J2, SETD2, SDHA, HBE1, PLCD1, IFT74, MPZL1, SFPQ, GIT2, SSR4,
TMEM245, ZKSCAN1, STAU2, CENPE, MAP3K4, XPC, SEPTIN11, UBL4A, RRM1, FRS2, WDFY2, ZNF431, MSL2, CSPP1, PARD3B, RPL18, THADA, HMBOX1, JPT1, AHDC1, SREBF2, PPM1H, TUBA1C, FRRS1, LCOR,
DNAJB6, GIPR, ZNF394, HMGN1, TIMM23, MCM4, PDSS2, PPP4R2, GOLPH3L, IGSF3, EIF2S2, SPAG5, RAP1B, FOSL1, TGM2, SRSF10, CUL1, HLCS, FBH1, SERINC5, PIGS, ANKMY1, GALNT5, DLK1, PRP4K,
HOOK3, SLX4IP, KLHDC4, ARHGAP25, IL16, USP33, PSMA3, KCNK1, WRN, TTC7B, DSCAM, SCAMP2, SENP6, RBM12B, PNKD, SAP30BP, FLNB, ATP1A4, ZNF407, TNFRSF8, WNK1, VPS35L, BICRAL, PHYKPL, FKBP1A,
UTRN, BCKDHB, MDH1, PSMB5, C1orf159, KNTC1, TMEM135, ZNF195, DHX30, PCSK7, DENND4C, TBPL1, ACBD3, RUBCN, PCMTD1, STAM, ZC3HAV1, ZDHHC5, PRKAR2A, ITGA5, PHKB, MKLN1, ITGB5, ZBTB44, RBM3

Gene set: K562_Alendronate sodium trihydrate_10µM_24h
Alendronate sodium trihydrate 10µM perturbation in K562 cell line at 24h timepoint (Sci-Plex)
